CRCGN015_MCF10A.TP53.M_24H:C11
Homo sapiens, Harmonizome dataset Carcinogenome Chemical Perturbation Carcinogenicity Signatures

cimetidine 33.32 um perturbation at 24 h in MCF10A.TP53.M (Carcinogenome)

Set type: small molecule perturbation
Association: gene-small molecule perturbation associations by differential expression of gene following small molecule perturbation
Measurement: gene expression by L1000 assay

Increased expression (45):
EDEM1, GNAI1, NR3C1, RELB, ADO, AGR2, MMP1, ID3, ZNF22, GRB7, SPIB, CD1B, CGRRF1, ZNF180, ID1, UBE2L6, IFIT1, SLC35A3, CTNNAL1, MAMLD1, SPECC1L, TAF5, ZNF32, WDR3, RLN1,
BRD9, PCBD1, HAT1, USB1, ZNF250, TASL, ZNF197, CCRL2, GTF2B, LRRC8B, NUP155, MON1B, ZNF45, TBC1D31, ZFYVE16, MAGEH1, SLC26A3, SPDEF, MAGEA11, RRP12

Decreased expression (34):
NPDC1, COG2, UFM1, PCNA, TUBA4A, LYPLA1, CANT1, ANKRD10, TRAP1, PCCB, TBC1D16, HSPA1A, SUMO4, PERP, MGST2, ACTN4, CASP3, MSX1, IGF2R, HEATR1, MRPS2, DRG2, SORBS3, GAK, NISCH,
COTL1, TOB1, TMEM230, SNRPB, VPS52, ITPA, EYA2, MRPL15, SEC16A
